CPC006 MCF7 24H-15-deoxy-?12,14-prostaglandin j2-10.0
Homo sapiens, Enrichr library LINCS L1000 Chem Pert

Set type: genes differentially expressed after treatment with a drug or compound
Resource: https://clue.io/

Up-regulated or higher (139):
ABAT, ABCA1, ABHD2, ABI2, ABI3BP, ACAD8, ACTG1, ADCK2, ADGRB2, ADRA1A, AGL, AK2, AKIRIN2-AS1, AKR1A1, ALDOB, AMT, AMZ2, ANKRD12, ANXA2P1, ANXA2P2, AP1M2, APBB2, APMAP, ARF6, ASB4,
ATG9A, ATP8B3, ATRAID, B3GALT1, BBS4, BGN, BLCAP, BNC2, C11ORF48, C2orf68, CACFD1, CAPG, CAPZA2, CARD10, CASKIN2, CCDC106, CCR3, CD40, CD81, CDC14B, CDC40, CDH15, CDH3, CDHR1, CDK19,
CDKN1B, CFAP68, CHN2, CLN3, CLN5, COL4A3, CREB3L1, CREBL2, CTNNAL1, CTNS, CTRB2, DCAF6, DDX18, DICER1, DTL, DYNLT1, EBLN2, EDEM3, ELL, EMILIN1, ENDOU, ENPP1, EP300, ERGIC3, ERLIN1,
ESR1, FBXO24, FDFT1, FOXC2, FUT1, GAPDH, GBE1, GCLC, GRK3, GRN, H2BC8, HADHA, HDGFL3, HFE, HNRNPH2, HSP90B1, HSPA13, HSPH1, IL21R, ITCH, KANSL1L, KCND3, KCNK7, LIMCH1, LOC100170939,
LOC389906, LOC440434, LOC440792, LOXL1, LYRM1, MAP2K4, MAP3K12, MBNL2, ME2, METTL4, MVB12B, NOC2L, NPAT, OR2S2, OR2W1, PCCB, PKP3, PMM2, PROS1, PTK2B, PWP1, RAC2, RBMX, RGS2, RPAP1,
SH3BP5, SMC1A, SPACA9, STK39, SYNGR3, TANK, TBC1D1, TCP11L1, TMEM258, TMEM59L, TP53, TXLNA, UBQLN2, USP14

Down-regulated or lower (120):
- ABCC6 (ATP binding cassette subfamily C member 6)
- ABHD2 (abhydrolase domain containing 2, acylglycerol lipase)
- ADAM22 (ADAM metallopeptidase domain 22)
- ADAM5 (ADAM metallopeptidase domain 5 (pseudogene))
- ADCK2 (aarF domain containing kinase 2)
- ADGRA2 (adhesion G protein-coupled receptor A2)
- ADGRE3 (adhesion G protein-coupled receptor E3)
- AGK (acylglycerol kinase)
- AGXT (alanine--glyoxylate aminotransferase)
- AMBRA1 (autophagy and beclin 1 regulator 1)
- AMD1 (adenosylmethionine decarboxylase 1)
- ANKHD1 (ankyrin repeat and KH domain containing 1)
- ANKRD2 (ankyrin repeat domain 2)
- ANO10 (anoctamin 10)
- APBA1 (amyloid beta precursor protein binding family A member 1)
- ARHGAP32 (Rho GTPase activating protein 32)
- ARHGAP33 (Rho GTPase activating protein 33)
- ARIH1 (ariadne RBR E3 ubiquitin protein ligase 1)
- ARL1 (ARF like GTPase 1)
- ARL6IP4 (ARF like GTPase 6 interacting protein 4)
- ASB1 (ankyrin repeat and SOCS box containing 1)
- ASNS (asparagine synthetase (glutamine-hydrolyzing))
- ATF5 (activating transcription factor 5)
- ATP2A3 (ATPase sarcoplasmic/endoplasmic reticulum Ca2+ transporting 3)
- ATP6V1D (ATPase H+ transporting V1 subunit D)
- BACH1 (BTB domain and CNC homolog 1)
- BAZ2A (bromodomain adjacent to zinc finger domain 2A)
- BCAR3 (BCAR3 adaptor protein, NSP family member)
- BCL6 (BCL6 transcription repressor)
- BCL7A (BAF chromatin remodeling complex subunit BCL7A)
- BEAN1 (brain expressed associated with NEDD4 1)
- C7 (complement C7)
- CACNG1 (calcium voltage-gated channel auxiliary subunit gamma 1)
- CACNG2 (calcium voltage-gated channel auxiliary subunit gamma 2)
- CARMIL1 (capping protein regulator and myosin 1 linker 1)
- CASP10 (caspase 10)
- CCDC33 (coiled-coil domain containing 33)
- CCDC40 (coiled-coil domain 40 molecular ruler complex subunit)
- CCDC91 (coiled-coil domain containing 91)
- CD6 (CD6 molecule)
- CD7 (CD7 molecule)
- CD80 (CD80 molecule)
- CDC16 (cell division cycle 16)
- CDC6 (cell division cycle 6)
- CDHR5 (cadherin related family member 5)
- CDK16 (cyclin dependent kinase 16)
- CHD7 (chromodomain helicase DNA binding protein 7)
- CHRNA4 (cholinergic receptor nicotinic alpha 4 subunit)
- CLEC7A (C-type lectin domain containing 7A)
- CLSTN3 (calsyntenin 3)
- CMA1 (chymase 1)
- CNOT3 (CCR4-NOT transcription complex subunit 3)
- CNOT8 (CCR4-NOT transcription complex subunit 8)
- COL4A6 (collagen type IV alpha 6 chain)
- CPSF7 (cleavage and polyadenylation specific factor 7)
- CXCL2 (C-X-C motif chemokine ligand 2)
- CYP51A1 (cytochrome P450 family 51 subfamily A member 1)
- DCAKD (dephospho-CoA kinase domain containing)
- DCP1A (decapping mRNA 1A)
- DENND3 (DENN domain containing 3)
- DNAJA2 (DnaJ heat shock protein family (Hsp40) member A2)
- DOT1L (DOT1 like histone lysine methyltransferase)
- DPT (dermatopontin)
- DPYSL4 (dihydropyrimidinase like 4)
- DUSP3 (dual specificity phosphatase 3)
- EED (embryonic ectoderm development)
- EGFR (epidermal growth factor receptor)
- EIF5A (eukaryotic translation initiation factor 5A)
- EPOR (erythropoietin receptor)
- FOLH1 (folate hydrolase 1)
- FXYD3 (FXYD domain containing ion transport regulator 3)
- GABBR1 (gamma-aminobutyric acid type B receptor subunit 1)
- GAPDH (glyceraldehyde-3-phosphate dehydrogenase)
- GAS7 (growth arrest specific 7)
- GINS3 (GINS complex subunit 3)
- GPLD1 (glycosylphosphatidylinositol specific phospholipase D1)
- GPR161 (G protein-coupled receptor 161)
- GPR88 (G protein-coupled receptor 88)
- GPX7 (glutathione peroxidase 7)
- GUCY1A2 (guanylate cyclase 1 soluble subunit alpha 2)
- H2AC6 (H2A clustered histone 6)
- HBB (hemoglobin subunit beta)
- IFI44L (interferon induced protein 44 like)
- IFT81 (intraflagellar transport 81)
- IGFBP1 (insulin like growth factor binding protein 1)
- IKBKB (inhibitor of nuclear factor kappa B kinase subunit beta)
- IKBKE (inhibitor of nuclear factor kappa B kinase subunit epsilon)
- IL27RA (interleukin 27 receptor subunit alpha)
- JMJD6 (jumonji domain containing 6, arginine demethylase and lysine hydroxylase)
- KIF14 (kinesin family member 14)
- KIFBP (kinesin family binding protein)
- KPLCE (KPRP N-terminal and LCE C-terminal like protein)
- KYAT3 (kynurenine aminotransferase 3)
- LDAH (lipid droplet associated hydrolase)
- LSR (lipolysis stimulated lipoprotein receptor)
- MARS1 (methionyl-tRNA synthetase 1)
- MLLT11 (MLLT11 transcription factor 7 cofactor)
- MTCL1 (microtubule crosslinking factor 1)
- NENF (neudesin neurotrophic factor)
- NET1 (neuroepithelial cell transforming 1)
- NIBAN1 (niban apoptosis regulator 1)
- NRP1 (neuropilin 1)
- NRTN (neurturin)
- NUBP2 (NUBP iron-sulfur cluster assembly factor 2, cytosolic)
- PAK4 (p21 (RAC1) activated kinase 4)
- PDE4DIP (phosphodiesterase 4D interacting protein)
- PHC1 (polyhomeotic homolog 1)
- PPFIBP2 (PPFIB scaffold protein 2)
- PTPN21 (protein tyrosine phosphatase non-receptor type 21)
- RSRP1 (arginine and serine rich protein 1)
- SACK1E (scaffolding CK1 anchoring protein E)
- SLC14A2 (solute carrier family 14 member 2)
- TAOK2 (TAO kinase 2)
- TCFL5 (transcription factor like 5)
- TGFBR2 (transforming growth factor beta receptor 2)
- TIMM17B (translocase of inner mitochondrial membrane 17B)
- TOR1AIP1 (torsin 1A interacting protein 1)
- TRAM2 (translocation associated membrane protein 2)
- TRAPPC6A (trafficking protein particle complex subunit 6A)
- WIPF2 (WAS/WASL interacting protein family member 2)
